Organism: Homo sapiens
Source: Enrichr library LINCS L1000 Chem Pert Consensus Sigs
Set type: genes differentially expressed after treatment with a drug or compound
Resource: https://maayanlab.cloud/sigcom-lincs/#/Download

Up-regulated or higher (248):
DNAJB1, EPS8, SLC26A2, PTPN2, CPVL, S100B, MAGEA4, YWHAB, MRPS16, TGFBR2, CD2, PLK1, SERINC5, EPHB2, TBXA2R, ST6GAL1, BAG2, PLA2G2A, HSPA6, SNAI2, DDX10, GLTP, HMGCS1, TDO2, CHPT1,
PDGFC, NKX3-1, SNAPC5, CST3, GLIPR1, ACVR1, HOMER3, RDX, EPHA3, MRPL15, PLBD1, MTERF3, NREP, CCR7, TUBD1, CXCL13, EIF2S2, S100P, SATB2, STEAP1B, CCNA2, MCUR1, MS4A6A, GPX2, CX3CR1,
GRB14, SERPINA3, PCBP4, PDE4D, LMO3, DNASE1L3, TMEM158, CD163, SH3BP5, LMO4, TCTN2, NTS, CNOT4, ADORA3, SRRD, ST18, CHP1, THAP11, HLA-DOB, NQO1, SLC38A6, TGFBI, CHN2, HOXC10, RAD23B,
TMT1A, AKR1B10, RASL12, AKR1C1, EIF5, ERAP2, NFYC, HACD1, C7, TNC, PIP, CD27, UGDH, CYP1A1, GPC3, MAGEA1, CES1, HPCAL1, IGF2BP3, HS2ST1, SERPINE2, IL7R, RPS6KA3, ARHGEF18, RUBCNL,
CHI3L2, MRPL18, SCRG1, TIAM1, BCL2L13, RAB5IF, TLR4, PTRH2, FCER1A, TBCC, HMG20B, CES3, ENAH, NEU1, CCL19, HMOX1, TOB2, TBC1D4, JADE2, BAG3, MAP4K4, SLC35F2, SC5D, MLLT11, SLC6A15,
KYNU, SLC7A11, MAFB, GEM, PLPP1, SUPT3H, CD14, POLG2, ZW10, CHMP6, OSBPL10, FOXD1, TSPAN7, ALOX5, GLA, KANK1, NUP50, JMJD6, EIF3J, MAGEA3, MICALL1, IPO13, GK, SVIL, NAT1,
STUB1, LRP4, SOX10, ODC1, DLX2, TM9SF3, EMC7, NTAN1, BCL2, RABEP2, TRIM2, LGALS2, SELL, MAGEA12, SQSTM1, DLAT, CHST2, HSPA1A, RTN4, SCAND1, TDP2, RNASE6, ATP6V1C1, MFSD1, LTB,
COL9A3, CASP10, ANGPT1, HAL, WNT5B, CASP8, RRS1, MEA1, CNPY3, AMDHD2, FGB, ATG3, CTSA, TGFBR3, HPSE, HOXC6, TTC1, CD1D, CEBPB, GCLM, CD86, NR2F2, IGFBP1, NQO2, MAGEA6,
TFPI, TUBB2A, NGRN, PHLDA2, RAB32, DOK5, NPL, FGF13, PTGDS, PSPC1, DNAJB4, SMTN, FCGR2A, COPS5, FPR1, HSPE1, EMP3, PHLDA1, ITGA6, EDNRB, ABCG2, SSX1, AQP3, OSBPL11, TXNRD1,
PRKACB, CCL18, RMDN1, SNX10, CCSER2, CCDC86, PRKRA, PRKCA, CBR3, SEC62, CYTL1, CDC42SE1, GGH, LEF1, PNO1, AKR1C3, ARHGAP15, AKR1C2, ITGA5, MCOLN1, SNTB1, EVI2A, HSPB8

Down-regulated or lower (245):
RARRES2 LYN POLR2L ATXN1 ARHGAP29 SST IFITM2 ARMCX1 PROM1 ABLIM1 JAG2 CAMK2B DCXR ADAR TFAP2A AMIGO2 LAMP5 HOOK2 REC8 ANKRD11 VAMP8 FOLR1 CHI3L1 RALGDS LTA4H
MFAP5 NUAK1 GJA1 COL8A2 ACKR3 TNS3 OLFM4 S100A14 HBB WEE1 RFTN1 IFITM3 ZNF587 FBXO11 PSMD10 IL1A LOX SCGB2A1 MAB21L1 SRGN NLRP2 IRF9 TNFAIP3 SMARCA1 SLC4A4
LAPTM5 TMSB15A TUFT1 NPY NKG7 IMPACT COMP ALDH2 NFKBIA JCAD MYO6 VTCN1 EGFL6 PRSS12 LRRC17 INHBA MOAP1 LXN ENC1 SFRP4 MUC1 EFEMP1 STXBP2 ZNF586 IFITM1
ARMCX2 KDM5D NUSAP1 FABP5 SIRT3 VLDLR EREG ISG15 SLC2A10 RSAD2 PLA1A CDK5RAP3 CLDN4 OXTR AOC1 SMURF2 MAGED1 PPP1R13B SPINT2 GOLGA8A CCL4 WASF1 AGR2 SMAD3 KRT13
KRT8 AQP1 DDX3Y SOX17 LIPF C3 ASCL1 EPS8L2 KRT18 LEPR IFI6 CST6 ATP8B1 EZR ZDHHC13 MMP9 AREG ZNF721 STC2 TXNIP DCN LGALS1 HOXA5 TPM2 TFF2
GOLGA8H SPATA20 PEG10 TNFRSF11B PSIP1 ZFPM2 ADNP2 KRT7 GSE1 MUC5AC DDHD2 ESR1 NPIPB3 RAB11FIP1 AGRN FBLN1 PNMA2 PFKM SDC1 OXA1L TMEM45A ASPN IFI27 OAT TCAF1
TNNT1 TOP2A MBP GREM1 F3 RPS6KA2 ISYNA1 ZNF160 EGR2 DPYSL2 ADIRF KRT19 ID4 MN1 SPP1 ADD3 TFRC RPS4Y1 EIF4G3 NUP210 ATP2C2 PHLPP1 PTN AKR7A2 EIF1AY
KLF10 SPINT1 MMP10 SULF1 HNRNPH2 ANOS1 TAGLN PRKD2 DNALI1 ANXA10 PTGIS ANXA3 GOLM1 CAST AP3S1 EFNB2 ZDHHC11 IGFBP3 ZNF331 RGS4 DPYSL3 PXMP2 WFDC2 MYH10 MYO5C
MLF1 TACSTD2 MT1E AZU1 XK PPM1H ENPP4 LAMA3 ASS1 FBXW12 HEG1 MATN2 THBS2 MXRA5 FBP1 MDK MECOM F2RL1 FSTL1 LY6D METRN OLFML2A FAM3C TFF3 ZNF264
CHGA FASTKD5 ABAT PDGFRL ANO1 NTRK2 SIK1 GCH1 RASGRP1 CCND2 RBP1 GATA3 IFIT1 SCAF4 GCNT1 ADO FIS1 TRIM22 ACTA2 ACOT7

Set: Erbstatin-Analog
